# CAMKK2

Organism: Homo sapiens
Source: Harmonizome dataset CM4AI KOLF21J CRISPRi Gene Perturbation Atlas
Set type: gene perturbation
Association: gene-gene perturbation associations by differential expression of gene A following perturbation of gene B
Measurement: gene expression by RNA-seq

calcium/calmodulin-dependent protein kinase kinase 2, beta. The product of this gene belongs to the Serine/Threonine protein kinase family, and to the Ca(2+)/calmodulin-dependent protein kinase subfamily. The major isoform of this gene plays a role in the calcium/calmodulin-dependent (CaM) kinase cascade by phosphorylating the downstream kinases CaMK1 and CaMK4. Protein products of this gene also phosphorylate AMP-activated protein kinase (AMPK). This gene has its strongest expression in the brain and influences signalling cascades involved with learning and memory, neuronal differentiation and migration, neurite outgrowth, and synapse formation. Alternative splicing results in multiple transcript variants encoding distinct isoforms. The identified isoforms differ in their ability to undergo autophosphorylation and to phosphorylate downstream kinases. [provided by RefSeq, Jul 2012] (NCBI Entrez Gene Database, 10645)

Increased expression (213):
LRRTM2, RFPL3, ASCL3, PCDHB11, GCSAML, THSD1, TUBA3D, PTH2, TMPRSS12, OR10A2, EDN1, PCDHGB3, TTLL10, PKP3, COLEC10, BCO1, LVRN, CABCOCO1, EYA4, SULT6B1, LDLRAD2, SPEGNB, EVPL, CCR8, CLEC19A,
SIRPB1, ADTRP, TNFRSF9, NCF1, ARHGAP36, SLC35G6, PCDHB9, DNASE1L3, BTC, GSTM5, UCP3, TREML2, SPRR2B, BSX, ABCG5, NCKAP1L, SPATA31G1, MOGAT3, TCAF2, ARSF, GIMAP7, KCNE2, BMP3, KIF2B, DMRTC1B,
COL15A1, PAX6, GPR26, NANOS3, ARMH2, KCND3, FAM228A, MS4A5, HAL, TARM1, UTS2, FAM90A11, RASAL3, IFIT1B, APOBEC3A, C9orf43, SPDYE9, ELOA2, CCDC198, DNAI7, TMEM275, DENND11, MCHR2, FMOD, ZNF257,
SLC9A2, GPR75, ABCC9, TNFRSF13B, LAX1, NR1H4, FAM180B, FAM180A, DUXB, TPBGL, CFHR3, MEP1A, APOBEC4, TLR9, ANXA10, IL31RA, PCDHA8, ATP13A5, TBX20, SLC22A11, PPBP, HMX3, NLRP14, HCRT, TNR,
KLHL6, IFI44, NOX1, KLF1, GLT1D1, AKNAD1, LRTM2, SUPT20HL1, TBPL2, FAM20A, APOB, GP1BA, KCNK4, ZNF132, KRTAP5-10, OXGR1, CPA3, ALDH3B1, SCNN1B, ADAP1, TYR, SERPINB2, WNT10B, LY6G6C, OR52N4,
DMRTB1, KCNV1, CTXN2, TRIM50, FIBIN, DRD5, VWA3B, OR5B2, CER1, KLK11, FBXO47, CIDEA, TMIGD2, CARD9, BTBD16, BIN2, ZC2HC1B, C10orf90, NFE2, GLYAT, ZC3H11B, NLRP4, TEX35, MMRN1, GPRC5A,
ANXA1, RNASE6, OR56B4, ANGPTL6, ABCA4, SLC10A5, FGF7, SLC7A4, GAD1, NUTM2A, SPACA5, AMER3, GAD2, CD79B, NTN5, ZDHHC13, SETD4, KCNB2, ZBTB17, ZFP30, IGLON5, DHX29, GLMP, TPST1, NFIL3,
GRIK4, PYGO1, SIT1, UPK3A, CHCT1, MEPE, ZC4H2, TDRD1, KLRF1, MRPS22, ODAD1, LYL1, TAF9B, CNTFR, TMT1B, CD19, INAFM1, TMEM115, CCNY, SMN2, CLEC2L, GCSAM, SLC25A40, PITPNM2, NHLRC3,
TFG, AFTPH, GREB1, PLSCR3, MIS18A, C11orf65, VGLL3, R3HDM1, XG, ALDH4A1, PTGR1, ZNF581, SMARCD2

Decreased expression (109):
NLRP2, AJM1, TAS2R31, SEMG1, CYP2C8, LRRC55, TGFB3, KIAA2012, ATOH7, OR52P1, GALR3, CLCN1, CYP4A22, CD38, POTEI, PROB1, DUSP10, RRAD, DOK6, FAM131C, CCR3, TLR7, CFAP99, HDX, TMEM40,
MYO7A, FAM24B, TNFRSF6B, PDYN, KMO, DRC1, PLA2G2C, TSPAN16, DYDC1, SHISA8, TEKT5, DCDC2B, C17orf107, FSHR, SIDT1, MAP1LC3B2, B3GNT9, PTGDS, SNRPB2, PLAC8, MDM4, INPP1, SLC7A5, EFCAB5, STK3,
ZNF732, NSUN3, FDX2, JUNB, MZF1, HNRNPDL, ADRA2B, IQSEC2, CEP43, KDELR3, TAF11, WDR37, RPL18, UPP1, GCKR, MAPRE2, IER5, STEAP1B, A4GALT, POLR3B, EEF1G, CASP3, HIGD1B, ZNF230, OSGEPL1,
ZEB1, MRPL9, RAD23B, VCF2, C1RL, BNIP3, PPM1M, STX12, APOBEC3G, GLRA3, XRRA1, LDB3, CSRNP1, S100A16, SLC6A16, BCL6B, ADPRS, ABHD8, COPRS, CALHM6, RASSF7, LMTK3, NOL4, BEND7, ATP5MC3,
ZNF658, NASP, POLD4, SDK1, AVL9, TALDO1, SLC30A5, ZNF175, C19orf53
